# Etodolac

Organism: Homo sapiens
Source: Enrichr library LINCS L1000 Chem Pert Consensus Sigs
Set type: genes differentially expressed after treatment with a drug or compound
Resource: https://maayanlab.cloud/sigcom-lincs/#/Download

Up-regulated or higher (246):
ACTC1, ACTN1, ADAMDEC1, ADAT1, AGL, AKR7A2, ALCAM, ALDH1A1, ALDH3A1, ALDH3A2, AMDHD2, AMMECR1, ANKRD27, ANO10, APOBEC3B, ARHGAP44, ARHGEF3, ARNT2, ARPC5, ARPP19, ASAP2, ASPM, AURKA, BCL2A1, BSG,
CA12, CA2, CAMK2N1, CAPRIN2, CASP7, CCL5, CCNA2, CCNB1, CCNE1, CDC42EP3, CENPU, CERK, CETN2, CHGA, CHGB, CHST2, CISD1, CLASRP, COCH, COG5, COL15A1, COL4A2, COL4A5, COL4A6, CORO1C,
COXFA4L2, CPB1, CPOX, CSTA, CUX1, CXCL10, CXCL11, CXCL13, CXCL9, DDX21, DENND5A, DEPTOR, DGKZ, DIO2, DMD, DMXL2, DNAJB6, DNM1L, DSP, DUT, E2F2, EFEMP1, EIF4G1, EIF5A, EIF5B,
EMX2, ENC1, ENO2, EOGT, EPCAM, EPHX2, EREG, FBXL5, FBXO11, FCN1, FGFR3, FGL2, FHL1, FLNA, FOXM1, FST, FXYD3, G6PD, GALNT12, GALNT3, GALNT7, GLUD1, GNAQ, GNG11, GPER1,
GPNMB, GPR37, GRIA2, GUCY1A1, HIC2, HIRA, HMG20B, HOXA10, HPRT1, HS2ST1, HSD11B2, IARS2, IFT122, IGF2BP3, IKZF1, IL1B, IL7, ITGA8, ITGB1BP1, JCHAIN, KRT18, KRT19, KRT6A, LDB3, LDOC1,
LEF1, LGALS2, LMNB1, LMO4, LSS, LTF, LY96, LYZ, MAD2L1, MAGEA12, MAGEA3, MAGEA6, MAN2A1, MAP7, MARCKS, MCM2, MCM6, MEIS2, MEX3D, MMP9, MNDA, MRPS2, MYO5A, NACC2, NADK,
NME4, NR2F2, NR3C1, NRCAM, NRGN, NTRK2, NUSAP1, NXT2, OAT, ODAM, OLFM4, PAEP, PAX5, PCP4, PDAP1, PDGFC, PDLIM7, PEA15, PERP, PGAM1, PGGHG, PGRMC2, PIGB, PKP4, PLCB1,
PLEK, PLEKHA1, PLOD2, PLTP, PLXND1, POGLUT1, POSTN, POU2AF1, PRAME, PRC1, PRMT1, PRR16, PSRC1, PTGER4, QPCT, RAB32, RAB3B, RACGAP1, RAD23B, RAP1GDS1, RASA1, RBM47, REG3A, RHOB, RNF128,
RNF43, RRM2, RRS1, RUNX3, SCG5, SCO2, SDC2, SERPINB2, SERPINI1, SH3BGRL, SHTN1, SLC1A2, SLC25A13, SLC25A14, SLC6A8, SMARCD2, SMURF2, SMYD2, SPEN, SPINT2, SPTSSA, SRC, SRSF1, SVIL, TACC1,
TBC1D9, TGFB1, TGFBI, TGM2, TLE4, TLK2, TNFRSF11B, TNNT1, TPBG, TPD52L1, TRAPPC3, TSPAN12, TSPYL5, TXNDC9, TYMS, UBAC1, UBE2S, UGT2B17, YWHAH, ZNF512B, ZWINT

Down-regulated or lower (244):
RGCC, RAI14, NINJ1, S100B, SPRED2, MAMLD1, GPATCH8, AQP1, DDIT4, SIK1, EEF1D, ZNF721, ATP10B, GSTA1, CD99, COL11A1, MME, GAS1, YIF1A, SRPX, TXNIP, EIF1AY, CALCA, CYP26B1, HRG,
DDR2, PTPRE, GPX7, SERPINA5, LXN, GNA15, HAUS2, NUDT9, ASPN, LTB, IL1R1, EYA2, SLC1A1, IFI27, COL10A1, TFPI, SELENOP, CCN1, HAMP, DDX3Y, NSG1, FOXJ3, RAB11FIP1, ECM2, OASL,
NQO2, HOXC6, VTCN1, CXCL8, ANXA10, EGFL6, SLPI, LPIN2, NPY1R, FBXW12, PKNOX2, TSPAN3, SCD5, SAT1, SCGB2A1, LPL, LGALS4, EFNA1, RCN1, ENPP1, TWIST1, FOXO1, ZBTB20, HSPA1A, BPHL,
NOTCH2NLA, EMP2, MYH10, SOX10, THAP11, FGFR1, TMEM45A, NT5E, CYP4B1, MKNK2, MAGED2, MYL12A, C9, SERPINF1, GFPT2, FBP1, BTG2, OLFML3, GAS7, ADIRF, SPON1, CNIH4, COL9A3, FBLN5, CSPG5,
TUBB2A, PLAAT3, EDNRB, LGALS3BP, INHBE, SERPINA3, IFI44, NPTX2, PTN, NPIPB3, COBL, CLEC2D, SQSTM1, HMOX1, SGCE, ZNF160, MRPS16, CHAC1, ADGRG2, BIN1, TMSB15A, RPS4Y1, ATP1A2, ELOVL2, CLEC11A,
IDE, MIA, SCGB1A1, CDO1, PPIB, PLAT, CDH19, IFI44L, IKBKE, AZGP1, TECR, BAMBI, CDKN1A, FADS3, DMAC2L, FBLN2, LRRC17, KLK10, COMP, VNN1, RABGGTB, OAS2, GPX3, IRS1, CD55,
IFI6, RASSF2, MATN2, CCL20, MTF2, E2F3, SMOX, LGALS3, ST6GALNAC2, BTG1, TNFRSF10B, ABLIM1, CCN2, ZBTB16, HIP1, TNFAIP6, SYNM, ATF3, ZBTB18, MX1, ABHD4, ZNF44, GLDC, C7, ZFP36L1,
HAL, SAMD4A, FABP7, TIMP4, IFRD1, TXN, THBS2, SLC35G2, VSIG4, SPP1, TUBB2B, RARRES2, VDAC1, AEBP1, STON1, NR1H3, IGF1, AQP3, SARAF, NLGN4X, TMC5, RNMT, MAPT, SPINK1, SRPX2,
SPIN1, EMP1, GATA2, SEMA5A, HPGD, EHD3, SCRG1, MAP1LC3B, DCXR, DCN, OPHN1, SEL1L3, PTPRZ1, TSPYL2, ZNF423, CTSL, CFI, UPK1A, TGFBR2, HLA-B, UBXN1, CLDN1, CD52, GPM6B, CASP2,
MMP13, PDZD2, AREG, LRRC15, ABCC3, CLU, MAOB, LMCD1, TSPAN8, NR4A2, ASS1, ABCD3, KDM5D, PLLP, TSC22D3, SFRP4, PER1, MPZ, FABP4
